Organism: Homo sapiens
Source: Harmonizome dataset LINCS L1000 CMAP Signatures of Differentially Expressed Genes for Small Molecules
Set type: small molecule perturbation
Association: gene-small molecule associations by differential expression of gene following small molecule perturbation
Measurement: gene expression by L1000 assay

Increased expression (51):
PHGDH ASPN MARS1 MFAP5 ATF3 XBP1 FKBP11 F3 CHN2 PMAIP1 REEP1 CCN2 PER1 HERPUD1 SLC38A2 KLF9 KLF6 PLAU SNAI2 DUSP5 NARS1 ASNS THY1 CHAC1 ATF4
GADD45B SHMT2 CARS1 SLC1A5 APOLD1 LDLR DCN TRIB3 DDIT4 PSAT1 GARS1 GATM CXCL2 SERPINE1 THBS2 PDGFD TSC22D3 GADD45A SLC38A1 PCK2 THBS1 KLF2 1060P11.3 YARS1 CEBPG
AZGP1

Decreased expression (12):
- BMP2 (bone morphogenetic protein 2)
- GPX3 (glutathione peroxidase 3)
- HBE1 (hemoglobin subunit epsilon 1)
- HSPA1A (heat shock protein family A (Hsp70) member 1A)
- LOC100505650
- NMU (neuromedin U)
- S100A12 (S100 calcium binding protein A12)
- S100A9 (S100 calcium binding protein A9)
- SFRP1 (secreted frizzled related protein 1)
- SPARC (secreted protein acidic and cysteine rich)
- STX3 (syntaxin 3)
- WNT5A (Wnt family member 5A)

Gene set: BRD-K01121114_AT-MLPCN CSC-006_A549_6.0_h_10.0_um
